Organism: Homo sapiens
Source: Enrichr library LINCS L1000 Chem Pert
Set type: genes differentially expressed after treatment with a drug or compound
Resource: https://clue.io/

Up-regulated or higher (85):
ADCY9, ADRB3, AGER, AKAP17A, ALDH3A2, ALOX5AP, AMOT, ANXA13, APOA1, ARHGAP11A, ARHGAP19, ARHGEF18, ASAP2, ATP2B1, BBIP1, BEX4, BRD4, CALU, CASP1, CDC42, CDK16, CMAS, CNPY2, CPNE6, CXXC1,
DCAF11, DLEC1, DMWD, DPT, EHMT1, EID1, ERG, FAH, FBXO21, HACL2, HSPG2, ICAM2, ID4, IER3IP1, IFNW1, IGF2R, IGFALS, IL22RA1, IL6ST, ITGB4, KIF18B, KLHL20, LETM1, LHFPL6, LOC220594,
LONP2, LTBP3, MAB21L1, MACO1, MLX, MRFAP1L1, MRPL24, NOVA1, NOX4, NPAS1, NPAS2, NPEPL1, NPM1, NPR2, NPY, NR3C1, NSUN6, PATZ1, PAX8, PHC1, PKLR, PRDX4, PYY, QKI, RADX,
RPA1, RREB1, SLCO5A1, SMC3, TCFL5, TEAD3, TFCP2, TGFBR2, TMEM106C, ZNF3

Down-regulated or lower (120):
ARHGEF7, IARS2, ETHE1, CACYBP, CTRL, CIAO3, GPR161, ARID5B, FMO2, PLCB3, CASP6, GAA, DUS1L, ZNF586, PLS1, WASHC5, COL11A1, GABBR1, LYRM1, ADAM28, EID1, CFLAR, BMS1, CHMP6, GRB10,
HMGN4, BTC, ICAM1, SKIC2, PTPRK, SLC35F2, KLF9, COL9A2, ESS2, OXA1L, BLVRA, BCAT1, COBL, HCG4, ACTL8, NUP93, SPAG7, CYFIP2, KIT, EVA1B, HADH, GRIN1, RFX5, APOO, PAK6,
PSMD2, CALM1, C2CD2, DBP, CEP83, ANXA7, SORBS3, CCDC30, KLHL21, TIMP2, GPR65, MAPKAPK2, CYLD, TMCO1, CDC45, ABCF1, AIPL1, CHIC2, ANXA11, ATP6V0C, ATG12, CASP3, CLK4, GABARAP, DHTKD1,
ACO1, GYS1, EXOC3, BAIAP3, CAPNS1, RECK, FCER1G, ARL4D, BUB1, JADE2, DHRS9, CSTF2T, DCTN1, DFFA, CAPRIN1, MYL9, FKBP4, GPR135, CLP1, SFN, CCDC144A, CNOT4, EED, AQP1, SMNDC1,
BAX, AKAP10, PLSCR3, CD84, ESRRA, APEH, LHCGR, ZBTB3, DDOST, C8A, DDX3X, ANKRD10, ANKRD36BP2, CRB1, GPC4, FN1, NNT, CDC25B, BAZ2A, ATXN7L1

Set: CPC011 VCAP 6H-idarubicin hcl-10.0
